Gene set: GSK1059615_NCI-H460
Species: Homo sapiens
Database: Harmonizome dataset Tahoe Therapeutics Tahoe 100M Perturbation Atlas
Description: GSK1059615 perturbation in NCI-H460 cell line (Tahoe Therapeutics)
Set type: drug perturbation
Association: gene-drug perturbation associations by differential expression of gene following drug perturbation
Measurement: gene expression by RNA-seq

Increased expression (100):
- GDA (guanine deaminase)
- PDLIM5 (PDZ and LIM domain 5)
- KYNU (kynureninase)
- HERC4 (HECT and RLD domain containing E3 ubiquitin protein ligase 4)
- NTN4 (netrin 4)
- SAMD4A (sterile alpha motif domain containing 4A)
- SH3KBP1 (SH3 domain containing kinase binding protein 1)
- CDH11 (cadherin 11)
- SLC7A11 (solute carrier family 7 member 11)
- RPS2 (ribosomal protein S2)
- SMYD3 (SET and MYND domain containing 3)
- SQSTM1 (sequestosome 1)
- PITPNC1 (phosphatidylinositol transfer protein cytoplasmic 1)
- RPS12 (ribosomal protein S12)
- CYP1B1 (cytochrome P450 family 1 subfamily B member 1)
- HSP90AA1 (heat shock protein 90 alpha family class A member 1)
- SRGAP1 (SLIT-ROBO Rho GTPase activating protein 1)
- ZEB2 (zinc finger E-box binding homeobox 2)
- EXT1 (exostosin glycosyltransferase 1)
- ATP2B1 (ATPase plasma membrane Ca2+ transporting 1)
- GRAMD1B (GRAM domain containing 1B)
- EIF4G3 (eukaryotic translation initiation factor 4 gamma 3)
- CD44 (CD44 molecule (IN blood group))
- CD109 (CD109 molecule)
- EEF2 (eukaryotic translation elongation factor 2)
- FTH1 (ferritin heavy chain 1)
- SMOC1 (SPARC related modular calcium binding 1)
- BPTF (bromodomain PHD finger transcription factor)
- ABL2 (ABL proto-oncogene 2, non-receptor tyrosine kinase)
- EIF1 (eukaryotic translation initiation factor 1)
- SLC7A2 (solute carrier family 7 member 2)
- ADARB2 (adenosine deaminase RNA specific B2 (inactive))
- HSPA8 (heat shock protein family A (Hsp70) member 8)
- RPS27 (ribosomal protein S27)
- PHLDB2 (pleckstrin homology like domain family B member 2)
- RACK1 (receptor for activated C kinase 1)
- SMAD2 (SMAD family member 2)
- RPL39 (ribosomal protein L39)
- RAB3B (RAB3B, member RAS oncogene family)
- RPS8 (ribosomal protein S8)
- NPM1 (nucleophosmin 1)
- RABGAP1L (RAB GTPase activating protein 1 like)
- COL8A1 (collagen type VIII alpha 1 chain)
- NFX1 (nuclear transcription factor, X-box binding 1)
- PHF14 (PHD finger protein 14)
- COL5A2 (collagen type V alpha 2 chain)
- TUSC3 (tumor suppressor candidate 3)
- RANBP17 (RAN binding protein 17)
- MAP7 (microtubule associated protein 7)
- PTEN (phosphatase and tensin homolog)
- EIF3A (eukaryotic translation initiation factor 3 subunit A)
- FNIP1 (folliculin interacting protein 1)
- RAPH1 (Ras association (RalGDS/AF-6) and pleckstrin homology domains 1)
- PCBP2 (poly(rC) binding protein 2)
- AKAP13 (A-kinase anchoring protein 13)
- JMJD1C (jumonji domain containing 1C)
- RPL37 (ribosomal protein L37)
- ARIH1 (ariadne RBR E3 ubiquitin protein ligase 1)
- BMP6 (bone morphogenetic protein 6)
- RPL26 (ribosomal protein L26)
- RPS17 (ribosomal protein S17)
- MT2A (metallothionein 2A)
- PSD3 (pleckstrin and Sec7 domain containing 3)
- DOCK5 (dedicator of cytokinesis 5)
- SPOCK1 (SPARC (osteonectin), cwcv and kazal like domains proteoglycan 1)
- EEF1A1 (eukaryotic translation elongation factor 1 alpha 1)
- RPS7 (ribosomal protein S7)
- SVIL (supervillin)
- AKAP9 (A-kinase anchoring protein 9)
- RPL36A (ribosomal protein L36a)
- DYNC1H1 (dynein cytoplasmic 1 heavy chain 1)
- CLIP1 (CAP-Gly domain containing linker protein 1)
- FBXL17 (F-box and leucine rich repeat protein 17)
- ITPRID2 (ITPR interacting domain containing 2)
- ZBTB20 (zinc finger and BTB domain containing 20)
- FAM107B (family with sequence similarity 107 member B)
- ASTN2 (astrotactin 2)
- ATXN1 (ataxin 1)
- ZSWIM6 (zinc finger SWIM-type containing 6)
- CDC42BPA (CDC42 binding protein kinase alpha)
- R3HDM2 (R3H domain containing 2)
- RASAL2 (RAS protein activator like 2)
- CARD16 (caspase recruitment domain family member 16)
- VMP1 (vacuole membrane protein 1)
- DNAH14 (dynein axonemal heavy chain 14)
- EIF4B (eukaryotic translation initiation factor 4B)
- GOLGB1 (golgin B1)
- GPC5 (glypican 5)
- RPL31 (ribosomal protein L31)
- BNIP3 (BCL2 interacting protein 3)
- TGFBR1 (transforming growth factor beta receptor 1)
- STXBP5 (syntaxin binding protein 5)
- CDK13 (cyclin dependent kinase 13)
- RAB31 (RAB31, member RAS oncogene family)
- RPL7 (ribosomal protein L7)
- FAT1 (FAT atypical cadherin 1)
- EXOC6B (exocyst complex component 6B)
- EIF5 (eukaryotic translation initiation factor 5)
- BCAR3 (BCAR3 adaptor protein, NSP family member)
- VTI1A (vesicle transport through interaction with t-SNAREs 1A)

Decreased expression (100):
HSPA5, PDE4D, FN1, HSP90B1, GAPDH, NAMPT, TMSB10, ZC3HAV1, PDE3A, VIM, SPAG9, CXCL8, GBE1, OGA, EFNA5, PTMA, TPT1, ERO1A, PGK1, SEMA3A, AGAP1, KMT2C, TM4SF1, RBMS3, NRCAM,
FNDC3B, ASPH, NUCKS1, WSB1, NAP1L1, RBPJ, PRELID2, FAM13A, GNAS, WDR45B, LSAMP, NDRG1, RGS2, MGAT5, RBM39, PCBP3, FTL, MAP4K4, HELZ, ATP1B3, KMT2E, USP3, ZNF292, TENT5A, BASP1,
PDE10A, PTPN12, DDIT4, KDM3A, ELL2, NCKAP5, TFPI2, HIF1A, EIF4A1, PTPRM, CACNA2D3, UBA6, HILPDA, BRWD3, ESYT2, B4GALT5, RTN4, MXI1, PRKN, TRA2A, MYOF, DENND1A, AGFG1, PDGFA, SRPK2,
NHS, CNOT2, SSBP2, ZMYM2, PDIA3, KDM6A, NUP58, PNISR, TRIO, PHF21A, RPS24, PDIA4, NPEPPS, LUC7L3, CDC73, LIMCH1, S100A10, POLR2A, PDIA6, GPC6, TPD52, BTAF1, ANXA1, CRIM1, NCOA7
